# Bivalent H3K27me3 And H3K4me3-enriched Genes Up-Regulated In 6 Mon PRC2 Deficient Mice PMID27526204

Organism: Homo sapiens
Source: Enrichr library HDSigDB Human 2021
Set type: gene signatures collected for Huntington's disease research
Resource: https://www.hdinhd.org/

Genes (87):
- ADCYAP1 (adenylate cyclase activating polypeptide 1)
- BARX1 (BARX homeobox 1)
- BHLHE22 (basic helix-loop-helix family member e22)
- CCND1 (cyclin D1)
- CDC50B (cell division cycle 50 P4-ATPase accessory subunit B)
- CDKN2A (cyclin dependent kinase inhibitor 2A)
- CLDN3 (claudin 3)
- DLX4 (distal-less homeobox 4)
- DMRT2 (doublesex and mab-3 related transcription factor 2)
- DMRT3 (doublesex and mab-3 related transcription factor 3)
- DMRTA2 (DMRT like family A2)
- DSP (desmoplakin)
- EBF1 (EBF transcription factor 1)
- EBF3 (EBF transcription factor 3)
- EN1 (engrailed homeobox 1)
- EOMES (eomesodermin)
- FOXA1 (forkhead box A1)
- FOXD1 (forkhead box D1)
- FOXD2 (forkhead box D2)
- FOXL2 (forkhead box L2)
- GATA2 (GATA binding protein 2)
- GATA4 (GATA binding protein 4)
- GATA6 (GATA binding protein 6)
- GFI1 (growth factor independent 1 transcriptional repressor)
- HMX1 (H6 family homeobox 1)
- HOXA10 (homeobox A10)
- HOXA3 (homeobox A3)
- HOXA4 (homeobox A4)
- HOXA5 (homeobox A5)
- HOXA7 (homeobox A7)
- HOXA9 (homeobox A9)
- HOXB13 (homeobox B13)
- HOXB5 (homeobox B5)
- HOXB6 (homeobox B6)
- HOXC10 (homeobox C10)
- HOXD10 (homeobox D10)
- HOXD11 (homeobox D11)
- HOXD9 (homeobox D9)
- IRX2 (iroquois homeobox 2)
- IRX3 (iroquois homeobox 3)
- IRX5 (iroquois homeobox 5)
- KAZALD1 (Kazal type serine peptidase inhibitor domain 1)
- LBX1 (ladybird homeobox 1)
- LHX1 (LIM homeobox 1)
- LHX5 (LIM homeobox 5)
- LHX9 (LIM homeobox 9)
- LMX1B (LIM homeobox transcription factor 1 beta)
- MNX1 (motor neuron and pancreas homeobox 1)
- NEUROD1 (neuronal differentiation 1)
- NEUROD2 (neuronal differentiation 2)
- NEUROG2 (neurogenin 2)
- NKX2-5 (NK2 homeobox 5)
- NKX6-1 (NK6 homeobox 1)
- NRN1 (neuritin 1)
- NTF3 (neurotrophin 3)
- ONECUT1 (one cut homeobox 1)
- PAX1 (paired box 1)
- PAX3 (paired box 3)
- PITX1 (paired like homeodomain 1)
- PITX2 (paired like homeodomain 2)
- PMAIP1 (phorbol-12-myristate-13-acetate-induced protein 1)
- POU4F1 (POU class 4 homeobox 1)
- POU4F2 (POU class 4 homeobox 2)
- SDC1 (syndecan 1)
- SFMBT2 (Scm like with four mbt domains 2)
- SFRP2 (secreted frizzled related protein 2)
- SHOX2 (SHOX homeobox 2)
- SIM1 (SIM bHLH transcription factor 1)
- SIM2 (SIM bHLH transcription factor 2)
- SIX1 (SIX homeobox 1)
- SIX2 (SIX homeobox 2)
- SIX6 (SIX homeobox 6)
- SKOR1 (SKI family transcriptional corepressor 1)
- SLC60A1 (solute carrier family 60 member 1)
- SLC6A5 (solute carrier family 6 member 5)
- TAL1 (TAL bHLH transcription factor 1, erythroid differentiation factor)
- TBX2 (T-box transcription factor 2)
- TBX20 (T-box transcription factor 20)
- TBX3 (T-box transcription factor 3)
- TLX1 (T cell leukemia homeobox 1)
- TSHZ2 (teashirt zinc finger homeobox 2)
- TWIST1 (twist family bHLH transcription factor 1)
- VAX2 (ventral anterior homeobox 2)
- VGLL2 (vestigial like family member 2)
- VSX2 (visual system homeobox 2)
- WT1 (WT1 transcription factor)
- ZIC2 (Zic family zinc finger 2)

Study: PMID:27526204
